AB-11-QV43_0.01uM
Homo sapiens, Harmonizome dataset NIBR DRUG-seq U2OS MoA Box Gene Expression Profiles

Dose=0.01uM, N-[4-(2-aminopropan-2-yl)phenyl]-8-ethoxy-7-methoxy-2-oxochromene-3-carboxamide, S1PR1 agonist targeting S1PR1 (Novartis, 46184240)

Link: https://pubchem.ncbi.nlm.nih.gov/compound/46184240
Set type: drug perturbation
Association: gene-drug perturbation associations by differential expression of gene following drug perturbation
Measurement: gene expression by RNA-seq

Increased expression (17):
- FKBP1A (FKBP prolyl isomerase 1A)
- MYL6 (myosin light chain 6)
- TYMS (thymidylate synthetase)
- PGP (phosphoglycolate phosphatase)
- SF3B6 (splicing factor 3b subunit 6)
- PPDPF (pancreatic progenitor cell differentiation and proliferation factor)
- RUVBL2 (RuvB like AAA ATPase 2)
- C12orf57 (chromosome 12 open reading frame 57)
- CDC20 (cell division cycle 20)
- MRPL52 (mitochondrial ribosomal protein L52)
- CIB1 (calcium and integrin binding 1)
- SERP1 (stress associated endoplasmic reticulum protein 1)
- PEF1 (penta-EF-hand domain containing 1)
- FPGS (folylpolyglutamate synthase)
- NAA10 (N-alpha-acetyltransferase 10, NatA catalytic subunit)
- MRPL36 (mitochondrial ribosomal protein L36)
- RPL37 (ribosomal protein L37)

Decreased expression (11):
- KNSTRN (kinetochore localized astrin (SPAG5) binding protein)
- TIMM17A (translocase of inner mitochondrial membrane 17A)
- MICAL3 (microtubule associated monooxygenase, calponin and LIM domain containing 3)
- GNPDA1 (glucosamine-6-phosphate deaminase 1)
- MYADM (myeloid associated differentiation marker)
- RHOBTB1 (Rho related BTB domain containing 1)
- RILPL2 (Rab interacting lysosomal protein like 2)
- NQO2 (N-ribosyldihydronicotinamide:quinone dehydrogenase 2)
- TXNRD1 (thioredoxin reductase 1)
- STAT1 (signal transducer and activator of transcription 1)
- APEX1 (apurinic/apyrimidinic endodeoxyribonuclease 1)
